Silenced gene: COL9A1
Species: Homo sapiens
Database: CM4AI KOLF21J CRISPRi Gene Perturbation Atlas, Harmonizome

Up-regulated genes (219):
A3GALT2 AADACL3 ABCA4 ABCG4 ACTL10 ADAM7 AKNAD1 ALDH3B1 ANKRD18B ANO3 ASB9 AVL9 AZGP1 BIRC7 BMP5 BMPR2 BRD3 BTBD16 BTC BTNL8 C10orf67 C5orf46 C8B CAVIN2 CCR4
CD5 CDC7 CFAP53 CIB3 CLDN1 CLEC11A CLEC4D CMPK2 COX6A2 CPA3 CPLX1 CRABP2 CST11 CSTF2 CTRL CYP4F12 CYSLTR1 DCAF4L1 DECR2 DMP1 DMRT1 DMRTB1 EED EIF2D EMX1
EXOSC2 FASTKD3 FAU FCER1G FGF6 FMO1 FOXD1 FOXE3 FUT3 GABRA4 GCGR GDF3 GDF9 GDNF GHRH GIPC3 GLRA3 GNA15 GOLGA6A GOLGA6C GOLGA8H GPR101 GPR37L1 GPRASP3 GRAP
HGD HINT2 HMGN1 HPD HTRA4 IFITM5 IFT27 IL10RA IL17B IL23R IL9R INTS15 ISL2 ISM1 ITK KCTD1 KLC1 KLK7 KNG1 KRTAP13-4 LACTBL1 LAX1 LCN12 LGALS2 LGI1
LGR5 LHX6 LOC124903233 LOXHD1 LSM2 LSP1 LY6K MBOAT4 MC5R MROH6 MRPL12 MS4A6E MYF6 NANOS3 NBAS NDRG1 NELFE NFS1 NIFK NKX6-2 NLRC3 NOX1 NPIPB11 OR13A1 OR2T8
OR52I2 OR5H1 OR8H1 OTOR PAX5 PCDHGA3 PCDHGB1 PFDN2 PGBD2 PGD PGR PITX2 PMEPA1 PNLIPRP3 PNMA3 PNMA8B POLR1F PRDM13 PRL PRR18 PTH PTH1R PXT1 PYCARD R3HDML
RAD51AP2 RAMAC RASL10A REG4 REN RETNLB RIDA RIMBP2 RNF224 RPL13 RPLP1 S100A13 S100A5 SBK3 SCAF8 SCIN SEL1L2 SEPHS1 SERPINE1 SFTPB SH3TC2 SHBG SLC25A31 SLC2A5 SLC7A5
SLC9A6 SMIM5 SNX10 SPACA1 SPDEF SPMAP2L SRL STBD1 STMND1 SUPT20HL1 TAL2 TBX3 TEKT5 TEX48 THEMIS THSD8 TMC8 TMEM156 TMEM217 TMPRSS12 TNFRSF10D TNFSF10 TNFSF15 TNNI1 TNR
TOMT TPPP2 TRIM55 TRIM7 TTC29 TXNDC8 TYROBP USP26 UTRN VEGFD WDR20 ZC3H11B ZCCHC2 ZFYVE21 ZHX2 ZMYND15 ZNF471 ZNF503 ZRSR2
